Organism: Homo sapiens
Source: Harmonizome dataset Tahoe Therapeutics Tahoe 100M Perturbation Atlas
Set type: drug perturbation
Association: gene-drug perturbation associations by differential expression of gene following drug perturbation
Measurement: gene expression by RNA-seq

Increased expression (100):
COL6A3, MYH9, HLA-B, IGFBP3, B2M, TGFBI, MT2A, SERPINE1, LOC112694756, EEF2, MAP4K4, HLA-A, TNIP1, COL5A1, TMSB10, CD44, MACF1, HLA-C, SDC4, ITGA5, VEGFA, FLNA, STC1, FTH1, SRRM2,
HNRNPA2B1, ITGA3, SPARC, ZC3HAV1, CALR, NDRG1, EXT1, KYNU, PLEC, COL7A1, ECE1, SMAD3, MSN, PDLIM5, NRXN3, RBFOX2, HNRNPH1, LDHA, HSPA8, MPRIP, AHNAK, INTS6, ASPH, MKI67, HIVEP2,
SPTBN1, RPL31, NCOR2, LGALS1, PLAUR, EEF1A1, IGFBP7, P4HA2, PTMA, HSP90AB1, NUMA1, SHB, RPL37, BBS9, ITGAV, GOLGB1, BHLHE40, APP, RRM2, BSG, SOD2, NONO, BNIP3, DDX41, ENO1,
HNRNPU, RPLP1, HNRNPA1, SPOCK1, CPNE1, APLP2, NIBAN2, ATXN1, SND1, ZSWIM6, CDK6, RPL3, TIMP1, LHFPL2, DKK3, ALK, RPL11, VPS72, ACTN4, MYL6, RPL37A, C1S, TLN1, GSE1, RPL23

Decreased expression (100):
- HSPA5 (heat shock protein family A (Hsp70) member 5)
- NAMPT (nicotinamide phosphoribosyltransferase)
- CXCL8 (C-X-C motif chemokine ligand 8)
- TFPI (tissue factor pathway inhibitor)
- ERO1A (endoplasmic reticulum oxidoreductase 1 alpha)
- TMEM158 (transmembrane protein 158)
- RAI14 (retinoic acid induced 14)
- CDH13 (cadherin 13)
- RTN4 (reticulon 4)
- LOX (lysyl oxidase)
- ZMYND8 (zinc finger MYND-type containing 8)
- PTPN12 (protein tyrosine phosphatase non-receptor type 12)
- AKAP9 (A-kinase anchoring protein 9)
- EGFR (epidermal growth factor receptor)
- GOLGA4 (golgin A4)
- ABCA1 (ATP binding cassette subfamily A member 1)
- INHBA (inhibin subunit beta A)
- GBE1 (1,4-alpha-glucan branching enzyme 1)
- TANC2 (tetratricopeptide repeat, ankyrin repeat and coiled-coil containing 2)
- MMAB (metabolism of cobalamin associated B)
- WSB1 (WD repeat and SOCS box containing 1)
- ANKIB1 (ankyrin repeat and IBR domain containing 1)
- HIF1A (hypoxia inducible factor 1 subunit alpha)
- TENT5A (terminal nucleotidyltransferase 5A)
- ATP13A3 (ATPase 13A3)
- GARS1 (glycyl-tRNA synthetase 1)
- USP34 (ubiquitin specific peptidase 34)
- PSD3 (pleckstrin and Sec7 domain containing 3)
- RBM39 (RNA binding motif protein 39)
- KMT2E (lysine methyltransferase 2E (inactive))
- MEF2A (myocyte enhancer factor 2A)
- GAPDH (glyceraldehyde-3-phosphate dehydrogenase)
- KDM5B (lysine demethylase 5B)
- COPB1 (coat protein complex I subunit beta 1)
- MKLN1 (muskelin 1)
- BIRC6 (baculoviral IAP repeat containing 6)
- SEC24D (SEC24 homolog D, COPII component)
- TMEM165 (transmembrane protein 165)
- GCC2 (GRIP and coiled-coil domain containing 2)
- NIPBL (NIPBL cohesin loading factor)
- IARS1 (isoleucyl-tRNA synthetase 1)
- ELL2 (elongation factor for RNA polymerase II 2)
- MAP4 (microtubule associated protein 4)
- OSMR (oncostatin M receptor)
- TRPC4AP (transient receptor potential cation channel subfamily C member 4 associated protein)
- AK1 (adenylate kinase 1)
- SCD (stearoyl-CoA desaturase)
- TIMP3 (TIMP metallopeptidase inhibitor 3)
- DPYD (dihydropyrimidine dehydrogenase)
- SLC16A1 (solute carrier family 16 member 1)
- PDIA3 (protein disulfide isomerase family A member 3)
- FMNL2 (formin like 2)
- RINT1 (RAD50 interactor 1)
- TM4SF1 (transmembrane 4 L six family member 1)
- ARF4 (ARF GTPase 4)
- ZNF292 (zinc finger protein 292)
- TMEM41B (transmembrane protein 41B)
- GORASP2 (golgi reassembly stacking protein 2)
- FNIP1 (folliculin interacting protein 1)
- TMEM263 (transmembrane protein 263)
- LMAN1 (lectin, mannose binding 1)
- CDK13 (cyclin dependent kinase 13)
- MXI1 (MAX interactor 1, dimerization protein)
- CYP1B1 (cytochrome P450 family 1 subfamily B member 1)
- IBTK (inhibitor of Bruton tyrosine kinase)
- TCF25 (TCF25 ribosome quality control complex subunit)
- FAM13A (family with sequence similarity 13 member A)
- SEMA5A (semaphorin 5A)
- USP3 (ubiquitin specific peptidase 3)
- EPAS1 (endothelial PAS domain protein 1)
- SMCHD1 (structural maintenance of chromosomes flexible hinge domain containing 1)
- JARID2 (jumonji and AT-rich interaction domain containing 2)
- NOP58 (NOP58 ribonucleoprotein)
- TAX1BP1 (Tax1 binding protein 1)
- KAZN (kazrin, periplakin interacting protein)
- AAK1 (AP2 associated kinase 1)
- PDPK1 (3-phosphoinositide dependent protein kinase 1)
- MMP12 (matrix metallopeptidase 12)
- APBB2 (amyloid beta precursor protein binding family B member 2)
- NBAS (NBAS subunit of NRZ tethering complex)
- HIBADH (3-hydroxyisobutyrate dehydrogenase)
- ESYT2 (extended synaptotagmin 2)
- PDE4D (phosphodiesterase 4D)
- TFPI2 (tissue factor pathway inhibitor 2)
- RLF (RLF zinc finger)
- SMURF2 (SMAD specific E3 ubiquitin protein ligase 2)
- PRRC1 (proline rich coiled-coil 1)
- CDC27 (cell division cycle 27)
- MX2 (MX dynamin like GTPase 2)
- UBA6 (ubiquitin like modifier activating enzyme 6)
- MON2 (MON2 regulator of endosome-to-Golgi trafficking)
- RBM25 (RNA binding motif protein 25)
- AP3B1 (adaptor related protein complex 3 subunit beta 1)
- CADM1 (cell adhesion molecule 1)
- PTPN1 (protein tyrosine phosphatase non-receptor type 1)
- TM9SF3 (transmembrane 9 superfamily member 3)
- ARHGAP12 (Rho GTPase activating protein 12)
- FRMD4A (FERM domain containing 4A)
- KCTD9 (potassium channel tetramerization domain containing 9)
- ZBTB35 (zinc finger and BTB domain containing 35)

Gene list: Oxaliplatin_SW 1088
Oxaliplatin perturbation in SW 1088 cell line (Tahoe Therapeutics)
